Oxaliplatin_NCI-H2030
Homo sapiens, Harmonizome dataset Tahoe Therapeutics Tahoe 100M Perturbation Atlas

Oxaliplatin perturbation in NCI-H2030 cell line (Tahoe Therapeutics)

Set type: drug perturbation
Association: gene-drug perturbation associations by differential expression of gene following drug perturbation
Measurement: gene expression by RNA-seq

Increased expression (100):
MT2A, GRAMD1B, ACTG1, EEF2, AKAP12, THSD4, PITPNC1, SMOC1, IGFBP3, HLA-A, HLA-B, CMIP, MYH9, TMSB10, HIVEP2, RPL3, LDHA, HSPA8, SVIL, BRD2, DYNC1H1, SAMD4A, RPL37, HDAC9, KYNU,
DOCK5, SRRM2, HNRNPA1, CCL5, VIM, DOCK4, LOC112694756, DST, PDE4D, ACTN1, RPS27, RPL31, RPL13A, FAM107B, HLA-C, AGAP1, EEF1G, RPL35A, MAML3, MCL1, FLNA, PLEC, RPS17, RPL37A, ANGPTL4,
SHANK2, TNIP1, EGR1, MACF1, ASPH, ASAP1, UTRN, RPS4Y1, GLIS3, PM20D1, SON, INTS6, NONO, ATXN1, TPM3, APLP2, NR4A1, RPL23, CAP1, RPTOR, RNF213, STC1, ZFHX3, PPP3CA, RCC1,
VPS13B, IGF1R, RPL11, EGFR, NNMT, RPS13, FTH1, MSN, RAD51B, CTSL, ARHGAP26, PTPRG, UBASH3B, NUMA1, GPRC5A, SLC38A2, MAP4K4, CRIM1, TRAPPC9, EEF1A1, B2M, BASP1, MPRIP, HERC4, RACK1

Decreased expression (100):
GAPDH HSPA5 ERO1A HSP90AA1 HSP90B1 TM4SF1 TFPI2 RBM39 RBM25 AP2B1 USP3 S100A10 ZNF292 PDIA3 NOP58 NAMPT ROBO2 ITGB1 CALM2 CXCL8 TFG ZFAND3 RTN4 DEK HIF1A
PLOD2 TOP2A RAB1A TRA2A VEZT FNBP1L TPD52 YME1L1 PABPC1 MARCHF6 MIS18BP1 HMGB1 LANCL1 TMEM123 PUM2 TAF1D WAC MAP4K5 ECT2 SLC2A3 PDIA6 TFPI RPS15 ZNF207 HMGA1
RPL8 KMT2E NPEPPS SRGN NUP58 ARID4B NEK7 NAP1L1 NUCKS1 TLK1 TMEM87A PSMD14 TCEA1 PTMA CYP1B1 GNAS ADAM9 DENND4A CAPZA1 PRPF40A NQO1 HIBADH HP1BP3 PPP2R2A EIF3H
NEMF PFN1 PNISR KHDC4 PRRC1 CHN1 RICTOR MATR3 LMAN1 SMURF2 ADAM17 GARS1 GOLGA4 SEPTIN7 FOXJ3 CDC73 OSBPL9 ZFR POU2F1 FTL MAPK8 ADGRG6 YWHAZ PARD3 ARL6IP1
